# gibberellic acid-4818

Organism: Homo sapiens
Source: Harmonizome dataset CMAP Signatures of Differentially Expressed Genes for Small Molecules
Set type: small molecule perturbation
Association: gene-small molecule associations by differential expression of gene following small molecule perturbation
Measurement: gene expression by microarray

Increased expression (99):
- RNGTT (RNA guanylyltransferase and 5'-phosphatase)
- FNTB (farnesyltransferase, CAAX box, subunit beta)
- CD200 (CD200 molecule)
- UTRN (utrophin)
- ARNT (aryl hydrocarbon receptor nuclear translocator)
- LPIN2 (lipin 2)
- PARVA (parvin alpha)
- ZNF442 (zinc finger protein 442)
- GLRX (glutaredoxin)
- TGM2 (transglutaminase 2)
- ZER1 (zyg-11 related cell cycle regulator)
- ENOX2 (ecto-NOX disulfide-thiol exchanger 2)
- GRK2 (G protein-coupled receptor kinase 2)
- CWF19L1 (CWF19 like cell cycle control factor 1)
- C1orf54 (chromosome 1 open reading frame 54)
- ESR1 (estrogen receptor 1)
- WDR76 (WD repeat domain 76)
- FLNC (filamin C)
- CA5BP1 (carbonic anhydrase 5B pseudogene 1)
- PLEKHF1 (pleckstrin homology and FYVE domain containing 1)
- GLYR1 (glyoxylate reductase 1 homolog)
- ZNF76 (zinc finger protein 76)
- DTNA (dystrobrevin alpha)
- DMC1 (DNA meiotic recombinase 1)
- NR4A1 (nuclear receptor subfamily 4 group A member 1)
- SMARCA4 (SWI/SNF related BAF chromatin remodeling complex subunit ATPase 4)
- SERHL2 (serine hydrolase like 2)
- CBL (Cbl proto-oncogene)
- DNM3 (dynamin 3)
- POMT2 (protein O-mannosyltransferase 2)
- NADK (NAD kinase)
- MX1 (MX dynamin like GTPase 1)
- FAM30A (family with sequence similarity 30 member A)
- TGFB2 (transforming growth factor beta 2)
- ITGB5 (integrin subunit beta 5)
- RASSF8 (Ras association domain family member 8)
- B9D1 (B9 domain containing 1)
- EGR1 (early growth response 1)
- SIK3 (SIK family kinase 3)
- WWOX (WW domain containing oxidoreductase)
- HOXA4 (homeobox A4)
- NMT1 (N-myristoyltransferase 1)
- HOXC4 (homeobox C4)
- DOCK6 (dedicator of cytokinesis 6)
- TM4SF1 (transmembrane 4 L six family member 1)
- TRIM36 (tripartite motif containing 36)
- ACADS (acyl-CoA dehydrogenase short chain)
- RRN3P1 (RRN3 pseudogene 1)
- GSK3A (glycogen synthase kinase 3 alpha)
- PMS2P2 (PMS1 homolog 2, mismatch repair system component pseudogene 2)
- DLGAP4 (DLG associated protein 4)
- LIG3 (DNA ligase 3)
- SMAD5 (SMAD family member 5)
- FBXL8 (F-box and leucine rich repeat protein 8)
- GNG7 (G protein subunit gamma 7)
- ELL (elongation factor for RNA polymerase II)
- SOS1 (SOS Ras/Rac guanine nucleotide exchange factor 1)
- ATP13A3 (ATPase 13A3)
- NFKB2 (nuclear factor kappa B subunit 2)
- NF1 (neurofibromin 1)
- LSS (lanosterol synthase)
- MFSD11 (major facilitator superfamily domain containing 11)
- GJB3 (gap junction protein beta 3)
- TNPO2 (transportin 2)
- JAK3 (Janus kinase 3)
- PLAU (plasminogen activator, urokinase)
- SNAPC3 (small nuclear RNA activating complex polypeptide 3)
- TCP11L1 (t-complex 11 like 1)
- WNK1 (WNK lysine deficient protein kinase 1)
- SH3BGR (SH3 domain binding glutamate rich protein)
- BGLAP (bone gamma-carboxyglutamate protein)
- EIF2S2 (eukaryotic translation initiation factor 2 subunit beta)
- ENTPD4 (ectonucleoside triphosphate diphosphohydrolase 4)
- MMP3 (matrix metallopeptidase 3)
- GRB10 (growth factor receptor bound protein 10)
- TGS1 (trimethylguanosine synthase 1)
- ZNF287 (zinc finger protein 287)
- CEP164 (centrosomal protein 164)
- SLC4A7 (solute carrier family 4 member 7)
- TBL1XR1 (TBL1X/Y related 1)
- PCDHA6 (protocadherin alpha 6)
- TRPV4 (transient receptor potential cation channel subfamily V member 4)
- CAPN7 (calpain 7)
- MAPK14 (mitogen-activated protein kinase 14)
- PDPR (pyruvate dehydrogenase phosphatase regulatory subunit)
- SMTN (smoothelin)
- BTBD8 (BTB domain containing 8)
- IL17RA (interleukin 17 receptor A)
- ZC2HC1C (zinc finger C2HC-type containing 1C)
- MAPK1 (mitogen-activated protein kinase 1)
- ATP10A (ATPase phospholipid transporting 10A (putative))
- GABBR1 (gamma-aminobutyric acid type B receptor subunit 1)
- HIPK3 (homeodomain interacting protein kinase 3)
- SEMA6A (semaphorin 6A)
- TBC1D17 (TBC1 domain family member 17)
- SRSF1 (serine and arginine rich splicing factor 1)
- FGF4 (fibroblast growth factor 4)
- VCAN (versican)
- MUC5B (mucin 5B, oligomeric mucus/gel-forming)

Decreased expression (99):
- VASP (vasodilator stimulated phosphoprotein)
- MRM1 (mitochondrial rRNA methyltransferase 1)
- SCAF8 (SR-related CTD associated factor 8)
- MC1R (melanocortin 1 receptor)
- GATA4 (GATA binding protein 4)
- CATSPERZ (catsper channel auxiliary subunit zeta)
- HMOX1 (heme oxygenase 1)
- STAG3L1 (STAG3 cohesin complex component like 1 (pseudogene))
- CD82 (CD82 molecule)
- ACVR2B (activin A receptor type 2B)
- CISH (cytokine inducible SH2 containing protein)
- CPPED1 (calcineurin like phosphoesterase domain containing 1)
- CD302 (CD302 molecule)
- USP36 (ubiquitin specific peptidase 36)
- SLC35F5 (solute carrier family 35 member F5)
- LHX6 (LIM homeobox 6)
- PDE6C (phosphodiesterase 6C)
- SLC47A1 (solute carrier family 47 member 1)
- JMJD4 (jumonji domain containing 4)
- ERN2 (endoplasmic reticulum to nucleus signaling 2)
- FLCN (folliculin)
- LZTFL1 (leucine zipper transcription factor like 1)
- PIN1 (peptidylprolyl cis/trans isomerase, NIMA-interacting 1)
- TCHH (trichohyalin)
- RHBG (Rh family B glycoprotein)
- H2AC15 (H2A clustered histone 15)
- DNAJC28 (DnaJ heat shock protein family (Hsp40) member C28)
- BAHCC1 (BAH domain and coiled-coil containing 1)
- ABCC4 (ATP binding cassette subfamily C member 4 (PEL blood group))
- SLC16A10 (solute carrier family 16 member 10)
- UPK3B (uroplakin 3B)
- WDR25 (WD repeat domain 25)
- ZNF747 (zinc finger protein 747)
- LAX1 (lymphocyte transmembrane adaptor 1)
- GADD45G (growth arrest and DNA damage inducible gamma)
- RAB3A (RAB3A, member RAS oncogene family)
- ARL15 (ARF like GTPase 15)
- HIVEP3 (HIVEP zinc finger 3)
- MBNL3 (muscleblind like splicing regulator 3)
- PLA2G3 (phospholipase A2 group III)
- SCGB2A2 (secretoglobin family 2A member 2)
- GRTP1 (growth hormone regulated TBC protein 1)
- LTBP2 (latent transforming growth factor beta binding protein 2)
- SCN1B (sodium voltage-gated channel beta subunit 1)
- RPAP2 (RNA polymerase II associated protein 2)
- BMP15 (bone morphogenetic protein 15)
- CLSPN (claspin)
- TICAM1 (TIR domain containing adaptor molecule 1)
- LRP2 (LDL receptor related protein 2)
- RGS2 (regulator of G protein signaling 2)
- CYP26A1 (cytochrome P450 family 26 subfamily A member 1)
- CRIP1 (cysteine rich protein 1)
- HYAL3 (hyaluronidase 3)
- SPATA2L (spermatogenesis associated 2 like)
- PITX2 (paired like homeodomain 2)
- DGCR11 (DiGeorge syndrome critical region gene 11)
- ABCA5 (ATP binding cassette subfamily A member 5)
- GPRASP3 (G protein-coupled receptor associated sorting protein family member 3)
- EMSY (EMSY transcriptional repressor, BRCA2 interacting)
- RGS19 (regulator of G protein signaling 19)
- SIRT6 (sirtuin 6)
- SPINK4 (serine peptidase inhibitor Kazal type 4)
- SRPX (sushi repeat containing protein X-linked)
- ERMAP (erythroblast membrane associated protein (Scianna blood group))
- ARID3B (AT-rich interaction domain 3B)
- TMOD3 (tropomodulin 3)
- SLC38A12 (solute carrier family 38 member 12)
- FLJ21369
- MTSS2 (MTSS I-BAR domain containing 2)
- NDE1 (nudE neurodevelopment protein 1)
- C1orf21 (chromosome 1 open reading frame 21)
- KCNN4 (potassium calcium-activated channel subfamily N member 4)
- MUC3B (mucin 3B, cell surface associated)
- H2BC11 (H2B clustered histone 11)
- LOXL3 (lysyl oxidase like 3)
- CYP1A1 (cytochrome P450 family 1 subfamily A member 1)
- RIN2 (Ras and Rab interactor 2)
- VASH2 (vasohibin 2)
- FLRT3 (fibronectin leucine rich transmembrane protein 3)
- ZNF862 (zinc finger protein 862)
- ZNF652 (zinc finger protein 652)
- S100A9 (S100 calcium binding protein A9)
- SGCG (sarcoglycan gamma)
- IPO8 (importin 8)
- ZNF107 (zinc finger protein 107)
- GTF2A1 (general transcription factor IIA subunit 1)
- NACA2 (nascent polypeptide associated complex subunit alpha 2)
- MRPL52 (mitochondrial ribosomal protein L52)
- MRPL41 (mitochondrial ribosomal protein L41)
- USP20 (ubiquitin specific peptidase 20)
- ERCC2 (ERCC excision repair 2, TFIIH core complex helicase subunit)
- PMCH (pro-melanin concentrating hormone)
- CCP110 (centriolar coiled-coil protein 110)
- CLDN15 (claudin 15)
- SMR3A (submaxillary gland androgen regulated protein 3A)
- HOXC5 (homeobox C5)
- LOC390998
- UPK2 (uroplakin 2)
- MAP3K2 (mitogen-activated protein kinase kinase kinase 2)
